Organism: Homo sapiens
Source: Enrichr library Disease Perturbations from GEO
Set type: genes differentially expressed in disease samples or models against controls
Resource: http://www.ncbi.nlm.nih.gov/geo/

Up-regulated or higher (299):
SAMD3, TREM1, F5, LPGAT1, NAMPT, ETV1, PRKCE, CALM2, S100P, PLSCR1, KRAS, PRR15, COX7C, VNN2, HBA1, LOC285847, SNORD30, VNN3P, KYNU, MIR21, CLEC7A, BTBD3, GBP2, EMP1, CCDC144CP,
HIGD1A, GADD45A, IQGAP2, S100A10, G0S2, SNORD50B, MAGI2, PPBP, CPEB2, ADGRE5, ANO5, SORL1, ORM1, OLFM4, CLSTN2, DCLK1, FPR1, FEM1C, S100A6, VAV3, UBA52, ABCA13, RALB, ROR2, RASA2,
IL13RA1, ZBTB43, NFIL3, GPAT3, PDZRN4, RPLP2, PRDM5, AMD1, TSPAN2, SV2C, MGAM, USP32P1, RRAGC, H2BC12, DTX3L, PARP14, PLBD1, B3GNT5, ST3GAL6, BACH1, SNORD6, TMEM71, DDX21, SERPINI1, SNORD47,
SNORD5, LDHA, STING1, DUSP10, KCNJ15, RPS28, FFAR2, HBB, GULP1, ANKRD28, CFL2, ODAD2, UCHL1, GMFG, HCAR3, SNORA29, EDNRB, SPART, CNTN1, NDUFA1, CYB5R4, RPL23P8, CDH2, PARP9, NLGN4X,
BST1, ELOVL7, CXCR1, RPS27A, EIF5, SLC6A6, OLR1, EMC7, NIBAN1, PRKG1, MIR29B2, ATP5MK, TMCO1, EHD4, IGF1, ARG1, DBI, LGALSL, S100A4, SGK1, P2RY13, IFRD1, TMA7, MME, MIR1307,
FCGR2B, RPS10, PLOD2, MGST3, SCN9A, GCNT4, EZR, GLT1D1, ADGRE3, RPL24, PLAAT2, ALOX5AP, RBFOX2, RND3, HLA-DRA, LPCAT2, GYPA, TXN, H2BC5, PARP15, TLR4, CLC, RPS18, FCGR2A, PELI1,
PIGW, CXCR2, ARID5B, NXPE4, TSPAN7, SNORD78, RPS12, GAS2, HGF, SLC2A3, ADM, CCL3, HBD, CLEC4D, SDCBP, IL18RAP, ACSL1, CR1, DDX60L, LDLRAD4, LIPH, SOD2, IRAK3, BHLHE40, BCL2A1,
S100A8, SNHG12, RBMS1, JAML, CLEC4A, CORO1C, AQP9, NCAM1, EIF3K, LSM5, CXCL8, PTP4A3, CST6, MGAT4C, RIT1, GALNT3, ADCY10P1, DKK1, CAMP, CYP4F3, IFIT2, CCND2, LTF, CCNE2, PSMB8,
SLA, PNP, SNORD72, ZNF460, WDFY3, TMSB10, C1orf21, TMEM45A, CLEC4E, DHRS9, CLEC12A, EPB41L4A-AS1, CNTN5, HLA-DPB1, CYTOR, SNORD59B, CD200, RAPGEF5, ARHGAP42, HSPA1A, RPS17, S100A12, FCAR, ZEB2, NDNF,
RANBP6, NDUFAF1, SAMSN1, KRT23, H2BC21, KCNS3, PCDHB9, NEB, RPL38, PADI4, ARL4C, MXD1, HSD17B11, MYL12A, SERPINA1, CD46, NBEA, GCA, UBALD2, RPS21, USP32P2, MLF1, SINHCAF, BCL6, GNAL,
HSPB1, RASGRP1, ARHGAP15, H2AC6, KPNA2, GJB6, CDKN1A, LRRK2, SELL, SLC11A1, CPPED1, SIRPB1, EMP3, CSTA, ZMAT2, RALGPS2, TNFSF13B, CRISP3, HSPA1B, IFNGR1, RPL30, TGFB2, NIPSNAP3A, ANKRD36, CLIC1,
FCRLA, RBX1, HINT1, MIR155HG, TMEM52B, TLR8, PTGS2, CA1, AFF2, FAM162A, PROK2, MIR29C, MACIR, FPR2, IL1R2, ANXA2, H2AZ1, PTPRC, CD14, TLR2, SULT1B1, ADGRB3, ANXA1, ATP10B

Down-regulated or lower (300):
SNORD45A, LILRB1, ANKRD37, MIR622, CD9, ABCC1, SNORD115-20, ZNF721, SLC35F2, SNORA27, MIS12, ACADVL, HCFC1, IGFBP5, SNORD116-1, SNORD115-23, TENT4A, SNORD41, ACP5, RGS5, TMEM214, SP140, SNORD35A, MGC70870, FNDC3B,
SNORD15B, BLNK, SNORA20, SNORD115-31, ZNF420, SEL1L3, SMARCAD1, KIAA0930, RCBTB2, GOLGA3, SNORA22, CGAS, CD74, MINPP1, B4GALT1, CD27, SNX25, ZNF626, ZNF570, SNORD115-26, IGHA2, SNORD38B, NLRP7, ZNF844, SNORA68,
SNORA14B, GVINP1, TGDS, AKAP12, SYNRG, IL16, COG6, SNORD115-17, INS-IGF2, SNORA61, SLC41A2, LARP1B, FBN1, SNORD116-26, ZFP62, IGK, SNORD115-32, KCNA2, IGLV6-57, OSBPL3, ACSS1, ZNF737, FAM30A, ZNF140, TRIP11,
MARCHF8, DCN, ST14, MRPS31, ATF7IP2, CTSW, GFOD3P, ADAM28, SDK2, ARSA, BHLHA15, SRM, SEMA4A, CCDC117, RNU5B-1, SNORD115-5, SCARNA5, EGR1, PDK1, RNASE6, SNORD116-24, SNORD115-33, SEPTIN1, SNORD115-1, KIAA0319L,
TRANK1, SNORA46, SNORD116-29, SNORD116-5, NT5E, MLXIP, TIAM1, AAAS, RWDD2A, HYOU1, CTBP1-DT, RAB11FIP2, SNORD115-24, FBP1, CD79A, BNIP3, SEC23IP, CDC6, SNORD13, LGMN, SNORA71B, SNORD116-25, KLHL5, VIPAS39, SNORA80E,
CABLES1, SCARNA13, ITGA8, PIM2, ZNF486, SNORD115-42, MAP3K13, SNORD116-19, ZNF585B, KCNA3, SNORA64, RAB5B, ZNF652, ZNF322, A2M, HOOK1, SNORA65, SLC47A1, IGKC, SNORD116-20, APOBEC3G, RTTN, SNORD116-14, NFATC2, PREB,
AKAP3, IL10RA, IGKV3-20, SCARNA6, SNORA70, SNORD94, FCMR, SNORA71D, SNORD115-44, ZNF383, DCP1B, SNORD115-43, LOC100289656, PHF12, IGLL5, FADS1, ZNF141, ASXL2, SNORA3A, PARM1, SCARNA16, TRAM2, CTSH, LPL, CCR2,
SNORD116-9, ZFP36L2, SNRPN, SNORD115-36, TXLNB, SIAE, SNORA54, SETDB2, C2orf42, ENO2, CXCL12, SNORD116-6, RGL1, ADAP2, SNORA49, GPRIN3, PXDC1, RNU5D-1, SNORD34, SNORD60, SNORD115-39, APOBEC3F, SNORD116-4, IRF2, CHL1,
FCHSD2, SNORD83B, APOBEC3B, BAZ2A, PDE7A, ZNF566, DENND5B, CD81, BCL2L1, NOC3L, ZNF675, SNORA75, LIMD1-AS1, RPPH1, SNORD46, SNORD115-22, NLRP2, FBH1, MORC2, MGLL, ZDBF2, GBF1, DAB2, SNORD116-15, SYVN1,
SNORD116-23, ABCD2, GPR15, ZNF260, ATXN2L, RAB30, SNORD115-25, PINK1, SNORA73A, SNORD115-7, CD99, TASL, NT5DC2, SNORD115-19, IGHV3-23, PRIMPOL, TMEM156, CDR1, SNORD115-6, SNORA60, PLCG1, SLC25A39, PDK2, DDIAS, GTF2A1,
CP, RGS13, RNF214, FADS2, SCFV, SNORD116-21, FN1, IGHA1, PLTP, ZNF252P, SNORD116-22, SNORD13P3, USP21, RB1, SCARNA10, SNORA23, SNORA70B, HSH2D, EML5, ORC3, MAN2B1, MGP, SNORD115-16, NUGGC, YAE1,
DPEP1, TMEM184B, DNAJC5B, SNORD8, RGS1, AMPD1, CR2, SNORD115-38, SCARNA1, SCNN1B, CD19, ZFP82, GOLPH3L, GOLGA5, LRIF1, SNORD115-9, KCNMA1, SLC15A2, ADA2, HID1, SNORD115-41, ABCG2, ZNF253, KLHL14, IGHG4

Gene set: monoclonal gammopathy of uncertain significance DOID-7442 human GSE47552 sample 563
Study: GSE47552
